Set: LJP008 A549 24H-CGP-60474-0.12
Species: Homo sapiens
Database: Enrichr library LINCS L1000 Chem Pert
Set type: genes differentially expressed after treatment with a drug or compound
Resource: https://clue.io/

Up-regulated or higher (87):
ACKR3 ADAMTS1 AGT AKR7A3 ALDH5A1 APOC2 APOM ATP10B BHLHE40 CADM1 CALB1 CCL20 CD74 CDK5R1 CDKN1A CDKN2C CGA CHMP6 COL11A1 COL6A1 CPE CTSA DIO1 DMD ECM1
EGR1 ERBB4 FBN1 FBP1 FEZ1 FN1 FRS2 FRY GAD1 GADD45A GBE1 GOLGA8A GP2 GPM6A GPNMB GSTM3 GUCY1B1 H1-2 HLA-DPA1 HMOX1 IFITM1 IGFBP7 LYZ MAN2B1 MDM2
MEF2C MICAL2 MN1 NID1 PDGFRA PEG3 PHLDA1 PRDX2 RGS1 RNF128 RPS5 SCD SCG5 SCUBE2 SERPINA6 SERPINB2 SERPINE1 SERPINF1 SH3YL1 SLC39A6 SMYD3 SNHG32 SPON1 STC2 SULF1
TENT5A TFAP2A TGFBR3 TIMP3 TKTL1 TUSC3 VNN1 WIF1 WT1 ZFPM2 ZMAT3 ZNF91

Down-regulated or lower (67):
ADGRG2, AKR1B10, ALDH3A1, AMD1, AQP3, ATG3, ATP1B1, CCNA2, CCNB2, CD24, CDC20, CDC25B, CEACAM6, CENPA, CSGALNACT1, DCK, DKK1, DPYSL2, ECT2, ERBB2, FABP7, FPGS, GABRP, GLRX, GTPBP8,
HOXB7, HPGD, HSPA8, ID1, IGFBP4, IVNS1ABP, KLF2, KRT5, KRT7, LTF, LXN, LY6D, LYPLA1, MAGEA3, MALL, MARCKS, MTUS1, NFIB, NPY1R, PCNA, PLPP2, POLE2, RARRES1, RGS2, RPP25,
S100A7, S100A8, S100P, SEPHS1, SLC35A5, SLC5A6, SNRPB, ST3GAL5, SYNCRIP, TBL1X, TMPO, TNFSF10, TOP2A, TPBG, TXLNA, UNG, ZDHHC6
